Organism: Homo sapiens
Source: Harmonizome dataset LINCS L1000 CMAP Signatures of Differentially Expressed Genes for Small Molecules
Set type: small molecule perturbation
Association: gene-small molecule associations by differential expression of gene following small molecule perturbation
Measurement: gene expression by L1000 assay

Increased expression (59):
- AMOTL2 (angiomotin like 2)
- AQP3 (aquaporin 3 (Gill blood group))
- ASS1 (argininosuccinate synthase 1)
- ATP9A (ATPase phospholipid transporting 9A)
- AZGP1 (alpha-2-glycoprotein 1, zinc-binding)
- BHLHE41 (basic helix-loop-helix family member e41)
- BNIP3L (BCL2 interacting protein 3 like)
- CALR (calreticulin)
- CAMK2N1 (calcium/calmodulin dependent protein kinase II inhibitor 1)
- CCNG2 (cyclin G2)
- CDH3 (cadherin 3)
- CHN2 (chimerin 2)
- CX3CR1 (C-X3-C motif chemokine receptor 1)
- DAAM1 (dishevelled associated activator of morphogenesis 1)
- DHRS3 (dehydrogenase/reductase 3)
- DKK3 (dickkopf Wnt signaling pathway inhibitor 3)
- EFNA1 (ephrin A1)
- FXYD5 (FXYD domain containing ion transport regulator 5)
- GADD45B (growth arrest and DNA damage inducible beta)
- GALNT7 (polypeptide N-acetylgalactosaminyltransferase 7)
- GATA3 (GATA binding protein 3)
- GDF15 (growth differentiation factor 15)
- GDPD5 (glycerophosphodiester phosphodiesterase domain containing 5)
- GSE1 (Gse1 coiled-coil protein)
- HBP1 (HMG-box transcription factor 1)
- HSD17B2 (hydroxysteroid 17-beta dehydrogenase 2)
- IFITM1 (interferon induced transmembrane protein 1)
- JUND (JunD proto-oncogene, AP-1 transcription factor subunit)
- KLF10 (KLF transcription factor 10)
- KLHDC2 (kelch domain containing 2)
- MAFF (MAF bZIP transcription factor F)
- MGLL (monoglyceride lipase)
- MME (membrane metalloendopeptidase)
- NELL2 (neural EGFL like 2)
- NT5E (5'-nucleotidase ecto)
- OPHN1 (oligophrenin 1)
- PADI2 (peptidyl arginine deiminase 2)
- PCK1 (phosphoenolpyruvate carboxykinase 1)
- PIM1 (Pim-1 proto-oncogene, serine/threonine kinase)
- PNMA2 (PNMA family member 2)
- RAP1GAP (RAP1 GTPase activating protein)
- RECK (reversion inducing cysteine rich protein with kazal motifs)
- RGS16 (regulator of G protein signaling 16)
- RTN2 (reticulon 2)
- S100A7 (S100 calcium binding protein A7)
- SCD5 (stearoyl-CoA desaturase 5)
- SCG5 (secretogranin V)
- SEL1L3 (SEL1L family member 3)
- SELENOP (selenoprotein P)
- SRPX2 (sushi repeat containing protein X-linked 2)
- SSPN (sarcospan)
- TF (transferrin)
- THBS2 (thrombospondin 2)
- TLE2 (TLE family member 2, transcriptional corepressor)
- TLN1 (talin 1)
- TMEM176B (transmembrane protein 176B)
- TMT1A (thiol methyltransferase 1A)
- TRDV3 (T cell receptor delta variable 3)
- ZIC1 (Zic family zinc finger 1)

Decreased expression (49):
CXCL5, PPP3CA, PRPF4, YWHAE, NUDT9, PGC, 1060P11.3, TPSAB1, SRSF3, LAPTM4B, GRWD1, IL6ST, ENO1, AKR1C3, ZW10, PHLDA1, LTF, DDIT4, RAB4A, POLE2, DMBT1, HSPA1A, HSPA5, EFNB2, DTL,
IGKV4-1, MRPL42, SLPI, CXCL8, SLC39A8, HSPH1, CHPT1, REEP5, CPA3, PDSS1, SLC7A11, DNAJB1, FKBP11, DNAJA1, IGKC, TSPYL5, PMP22, COASY, EXOSC4, RGS2, SFTPD, CXCL1, CDC25A, STIP1

Gene list: BRD-K94294671_A-1065_A549_6.0_h_10.0_um
